LY2090314_SNU-1
Homo sapiens, Harmonizome dataset Tahoe Therapeutics Tahoe 100M Perturbation Atlas

LY2090314 perturbation in SNU-1 cell line (Tahoe Therapeutics)

Set type: drug perturbation
Association: gene-drug perturbation associations by differential expression of gene following drug perturbation
Measurement: gene expression by RNA-seq

Increased expression (100):
PDE4D, PDE4B, FOXP1, NFAT5, HDAC9, EGFR, VCL, SOX6, RBMS3, PKM, CITED2, TJP1, POTEF, IMMP2L, TCF7L2, EEF2, GLI3, SYNE2, NPAS2, MICAL2, TACC2, NBEA, MLIP, SHC1, PBX3,
NAV2, GCNT1, SSBP2, FER1L6, SPATS2L, ATP13A3, EEF1A1, DOCK3, TXNRD1, GSE1, CRPPA, RPS4X, GLI2, ARIH1, DUSP4, MKI67, UNC5C, CEP112, CENPF, CPED1, PRUNE2, ZNF438, ZNF608, PRELID2, PHLDA1,
MEIS2, CREB5, ARHGAP25, RRM2, NFKB1, TOB1, PDGFC, FHIT, NT5C2, MACROD2, PARD3, PHACTR2, PYGB, FAF1, B3GALT1, ATAD2, FAM91A1, TSC22D1, AHCYL2, PTMS, KRIT1, NQO1, GCLM, TRAK1, FBLN2,
IQGAP1, STAT1, ZMYND8, PDLIM5, GMDS, TGFBR3, TOP2A, LARP4B, ENOX1, CUX1, SLC7A1, SOX9, TUBB4B, LRRC7, PDE7B, CYB5B, BABAM2, CEP192, TRIP12, RFX3, ITGA6, BRD2, TPX2, PRG2, CORO1C

Decreased expression (100):
PTMA HSPA5 HSP90B1 GAPDH TMSB4X SCD GOLGA4 PGK1 RPS6 AHNAK NAMPT ITGB1 CACNB4 RBM39 TPT1 KMT2E RPL37A ERO1A KDM3A RPS8 TTC3 CRIM1 TAF1D ACTG1 WSB1
RPL35A RBPJ RPL12 ZFAND3 RPL31 GARS1 MINDY2 NCOR1 RLF SQSTM1 CAMTA1 HSPA9 RPS27A NCKAP1 AKAP9 TNFRSF11B CANX RABGEF1 KDM4B COG5 ERC1 S100A6 CAMKMT QKI RPS3
RPL26 PNISR PRRC2C SEC24D ANKRD12 MTHFD1L RSRC2 EZR REV3L SEPTIN7 MAP4 EIF1 ZNF106 KIAA1958 KDM4C PTTG1IP SEC31A S100A10 PHF3 SRSF11 ZNF292 NIPBL LOC112694756 LARS1 IRF2BP2
RPLP1 RPL7A MKLN1 RSL1D1 SPAG9 ARHGEF10 ZFC3H1 HNRNPU AP3B1 EIF4A2 SENP6 HM13 TNRC6B WDR45B XPO1 SMNDC1 HNRNPA2B1 NUP58 CCNI ERRFI1 UBA6 SMAP1 LMAN1 SEC63 PJA2
